Organism: Homo sapiens
Source: Harmonizome dataset Tahoe Therapeutics Tahoe 100M Perturbation Atlas
Set type: drug perturbation
Association: gene-drug perturbation associations by differential expression of gene following drug perturbation
Measurement: gene expression by RNA-seq

Increased expression (100):
- HSP90AB1 (heat shock protein 90 alpha family class B member 1)
- HSPA5 (heat shock protein family A (Hsp70) member 5)
- HSP90B1 (heat shock protein 90 beta family member 1)
- CANX (calnexin)
- CXCL8 (C-X-C motif chemokine ligand 8)
- NPM1 (nucleophosmin 1)
- INPP5F (inositol polyphosphate-5-phosphatase F)
- EGLN1 (egl-9 family hypoxia inducible factor 1)
- HSPD1 (heat shock protein family D (Hsp60) member 1)
- IL1RAP (interleukin 1 receptor accessory protein)
- NAMPT (nicotinamide phosphoribosyltransferase)
- MSI2 (musashi RNA binding protein 2)
- CCDC47 (coiled-coil domain containing 47)
- AKAP12 (A-kinase anchoring protein 12)
- CFAP20DC (CFAP20 domain containing)
- BHLHE40 (basic helix-loop-helix family member e40)
- USP3 (ubiquitin specific peptidase 3)
- KDM3A (lysine demethylase 3A)
- PRELID2 (PRELI domain containing 2)
- TFRC (transferrin receptor)
- HPCAL1 (hippocalcin like 1)
- MIMS1 (mitochondrial inner membrane structural 1)
- SLC25A36 (solute carrier family 25 member 36)
- EYA1 (EYA transcriptional coactivator and phosphatase 1)
- CSDE1 (cold shock domain containing E1)
- ERRFI1 (ERBB receptor feedback inhibitor 1)
- HERC3 (HECT and RLD domain containing E3 ubiquitin protein ligase 3)
- KIF5B (kinesin family member 5B)
- DENND1A (DENN domain containing 1A)
- KAZN (kazrin, periplakin interacting protein)
- MAML3 (mastermind like transcriptional coactivator 3)
- HILPDA (hypoxia inducible lipid droplet associated)
- SCD (stearoyl-CoA desaturase)
- RAD21 (RAD21 cohesin complex component)
- CD109 (CD109 molecule)
- PTTG1IP (PTTG1 interacting protein)
- OGA (O-GlcNAcase)
- ARHGAP21 (Rho GTPase activating protein 21)
- BZW1 (basic leucine zipper and W2 domains 1)
- FAM13A (family with sequence similarity 13 member A)
- ERO1A (endoplasmic reticulum oxidoreductase 1 alpha)
- SERINC1 (serine incorporator 1)
- SUPT3H (SPT3 homolog, SAGA and STAGA complex component)
- FAM162A (family with sequence similarity 162 member A)
- PHF3 (PHD finger protein 3)
- SNX14 (sorting nexin 14)
- MMP12 (matrix metallopeptidase 12)
- ESYT2 (extended synaptotagmin 2)
- PDIA3 (protein disulfide isomerase family A member 3)
- USP9X (ubiquitin specific peptidase 9 X-linked)
- BCKDHB (branched chain keto acid dehydrogenase E1 subunit beta)
- RLF (RLF zinc finger)
- MLF1 (myeloid leukemia factor 1)
- MXI1 (MAX interactor 1, dimerization protein)
- RNMT (RNA guanine-7 methyltransferase)
- EIF3A (eukaryotic translation initiation factor 3 subunit A)
- NUP58 (nucleoporin 58)
- CLIP4 (CAP-Gly domain containing linker protein family member 4)
- HNRNPU (heterogeneous nuclear ribonucleoprotein U)
- CALM2 (calmodulin 2)
- LARS1 (leucyl-tRNA synthetase 1)
- EHBP1 (EH domain binding protein 1)
- CTBP2 (C-terminal binding protein 2)
- COPB1 (coat protein complex I subunit beta 1)
- HELZ (helicase with zinc finger)
- SSR3 (signal sequence receptor subunit 3)
- HBP1 (HMG-box transcription factor 1)
- CHD1 (chromodomain helicase DNA binding protein 1)
- WDFY1 (WD repeat and FYVE domain containing 1)
- LCORL (ligand dependent nuclear receptor corepressor like)
- GBE1 (1,4-alpha-glucan branching enzyme 1)
- DHX15 (DEAH-box helicase 15)
- UBE2O (ubiquitin conjugating enzyme E2 O)
- IRF2BP2 (interferon regulatory factor 2 binding protein 2)
- RBPJ (recombination signal binding protein for immunoglobulin kappa J region)
- TKT (transketolase)
- NSD3 (nuclear receptor binding SET domain protein 3)
- ZNF292 (zinc finger protein 292)
- UBA2 (ubiquitin like modifier activating enzyme 2)
- USP37 (ubiquitin specific peptidase 37)
- PALM2AKAP2 (PALM2 and AKAP2 fusion)
- DYRK1A (dual specificity tyrosine phosphorylation regulated kinase 1A)
- RYK (receptor like tyrosine kinase)
- EPB41L2 (erythrocyte membrane protein band 4.1 like 2)
- ARF1 (ARF GTPase 1)
- PFKFB4 (6-phosphofructo-2-kinase/fructose-2,6-biphosphatase 4)
- SOD2 (superoxide dismutase 2)
- PIK3C3 (phosphatidylinositol 3-kinase catalytic subunit type 3)
- TBL1XR1 (TBL1X/Y related 1)
- CALCOCO2 (calcium binding and coiled-coil domain 2)
- IGFBP3 (insulin like growth factor binding protein 3)
- APP (amyloid beta precursor protein)
- LHFPL2 (LHFPL tetraspan subfamily member 2)
- ABTB2 (ankyrin repeat and BTB domain containing 2)
- DNAJC25 (DnaJ heat shock protein family (Hsp40) member C25)
- GPRC5A (G protein-coupled receptor class C group 5 member A)
- PLEKHA7 (pleckstrin homology domain containing A7)
- RPS7 (ribosomal protein S7)
- MLEC (malectin)
- DDIT4 (DNA damage inducible transcript 4)

Decreased expression (100):
- FMN1 (formin 1)
- GAPDH (glyceraldehyde-3-phosphate dehydrogenase)
- IMMP2L (inner mitochondrial membrane peptidase subunit 2)
- SPARC (secreted protein acidic and cysteine rich)
- PABPC1 (poly(A) binding protein cytoplasmic 1)
- VIM (vimentin)
- SERPINA3 (serpin family A member 3)
- ICAM1 (intercellular adhesion molecule 1)
- NLGN1 (neuroligin 1)
- POTEF (POTE ankyrin domain family member F)
- PKM (pyruvate kinase M1/2)
- MT2A (metallothionein 2A)
- TMSB10 (thymosin beta 10)
- NRG3 (neuregulin 3)
- IGF2BP2 (insulin like growth factor 2 mRNA binding protein 2)
- B2M (beta-2-microglobulin)
- SQSTM1 (sequestosome 1)
- TXNRD1 (thioredoxin reductase 1)
- FRMD4A (FERM domain containing 4A)
- CD44 (CD44 molecule (IN blood group))
- IFI6 (interferon alpha inducible protein 6)
- HLA-B (major histocompatibility complex, class I, B)
- NDRG1 (N-myc downstream regulated 1)
- FLNA (filamin A)
- ANKRD28 (ankyrin repeat domain 28)
- RPS3 (ribosomal protein S3)
- MSN (moesin)
- CCND1 (cyclin D1)
- HDAC9 (histone deacetylase 9)
- RUNX1 (RUNX family transcription factor 1)
- RPS6 (ribosomal protein S6)
- ENO2 (enolase 2)
- FTL (ferritin light chain)
- ABL2 (ABL proto-oncogene 2, non-receptor tyrosine kinase)
- FRMD5 (FERM domain containing 5)
- MAP4 (microtubule associated protein 4)
- CTTN (cortactin)
- RAB7A (RAB7A, member RAS oncogene family)
- CYB5R3 (cytochrome b5 reductase 3)
- TPI1 (triosephosphate isomerase 1)
- NUCKS1 (nuclear casein kinase and cyclin dependent kinase substrate 1)
- HMGA1 (high mobility group AT-hook 1)
- TAF15 (TATA-box binding protein associated factor 15)
- RNF213 (ring finger protein 213)
- SETD5 (SET domain containing 5)
- ATP1B3 (ATPase Na+/K+ transporting subunit beta 3)
- EIF2AK2 (eukaryotic translation initiation factor 2 alpha kinase 2)
- ADAR (adenosine deaminase RNA specific)
- PCBP2 (poly(rC) binding protein 2)
- EP300 (EP300 lysine acetyltransferase)
- UBE2D2 (ubiquitin conjugating enzyme E2 D2)
- ACTG1 (actin gamma 1)
- KPNB1 (karyopherin subunit beta 1)
- NOTCH2 (notch receptor 2)
- CBX3 (chromobox 3)
- BRD4 (bromodomain containing 4)
- SRPK2 (SRSF protein kinase 2)
- S100A9 (S100 calcium binding protein A9)
- RAD51B (RAD51 paralog B)
- LGALS3BP (galectin 3 binding protein)
- TIMP2 (TIMP metallopeptidase inhibitor 2)
- SOX10 (SRY-box transcription factor 10)
- RPS13 (ribosomal protein S13)
- BPTF (bromodomain PHD finger transcription factor)
- PTPN12 (protein tyrosine phosphatase non-receptor type 12)
- CLTC (clathrin heavy chain)
- PRAME (PRAME nuclear receptor transcriptional regulator)
- PPP2R3A (protein phosphatase 2 regulatory subunit B''alpha)
- RPS23 (ribosomal protein S23)
- MCL1 (MCL1 apoptosis regulator, BCL2 family member)
- WNK1 (WNK lysine deficient protein kinase 1)
- ARPC1B (actin related protein 2/3 complex subunit 1B)
- PLSCR1 (phospholipid scramblase 1)
- CELF1 (CUGBP Elav-like family member 1)
- LIMS1 (LIM zinc finger domain containing 1)
- RASAL2 (RAS protein activator like 2)
- TM4SF1 (transmembrane 4 L six family member 1)
- RPL35A (ribosomal protein L35a)
- MED13 (mediator complex subunit 13)
- RPS21 (ribosomal protein S21)
- DDX17 (DEAD-box helicase 17)
- ANKRD1 (ankyrin repeat domain 1)
- FOXP1 (forkhead box P1)
- ZBTB20 (zinc finger and BTB domain containing 20)
- PCNX4 (pecanex 4)
- PGK1 (phosphoglycerate kinase 1)
- PMEPA1 (prostate transmembrane protein, androgen induced 1)
- ERBIN (erbb2 interacting protein)
- SFTPA2 (surfactant protein A2)
- COMMD10 (COMM domain containing 10)
- MAP1LC3B (microtubule associated protein 1 light chain 3 beta)
- ACTN1 (actinin alpha 1)
- ACTN4 (actinin alpha 4)
- SP100 (SP100 nuclear body protein)
- YBX3 (Y-box binding protein 3)
- RANGAP1 (Ran GTPase activating protein 1)
- SIPA1L1 (signal induced proliferation associated 1 like 1)
- SMURF2 (SMAD specific E3 ubiquitin protein ligase 2)
- RTN4 (reticulon 4)
- MYH9 (myosin heavy chain 9)

Gene set: Bosentan (hydrate)_SK-MEL-2
Bosentan (hydrate) perturbation in SK-MEL-2 cell line (Tahoe Therapeutics)
